Gene list: CPC003 PC3 24H-hexylcaine hydrochloride-10.0
Species: Homo sapiens
Database: Enrichr library LINCS L1000 Chem Pert
Set type: genes differentially expressed after treatment with a drug or compound
Resource: https://clue.io/

Up-regulated or higher (32):
ADAM28 AKTIP ALG12 ARID4B CHAC1 CTSE DPF2 EXT1 IDS IGF1R IL16 INO80B INTS9 ITGBL1 KAT7 KHDRBS3 MLEC NCR1 NEU2 OSBPL7 PATJ PGAM1 PIGF POLR2I PRPF4
PRY RPS6KB1 SRCAP TBC1D1 TCP11L1 WASHC3 XRCC4

Down-regulated or lower (29):
BBIP1, GP9, PDIA6, PTK2B, ASGR2, IGL, PSMC6, APOC4, DNAJC4, ASAP3, RALGDS, HCG4B, PVRIG, IKBKE, PRB1, PTGS1, IGFBP2, PUM2, AK2, CDADC1, CASP1, CLN5, DHRS2, H3C11, HADHA,
WDR26, DSCR4, DNAH17, CIB2
